Organism: Homo sapiens
Source: Harmonizome dataset Carcinogenome Chemical Perturbation Carcinogenicity Signatures
Set type: small molecule perturbation
Association: gene-small molecule perturbation associations by differential expression of gene following small molecule perturbation
Measurement: gene expression by L1000 assay

Increased expression (13):
AMDHD2, NUDT9, CHN1, IKZF1, ABHD6, RRS1, SLC35A3, MLLT11, ABCC5, SATB1, CIAO3, JADE2, LPAR2

Decreased expression (20):
LDHD, CASP7, HMGCS1, TLR4, NT5DC2, GTPBP8, ITGB1BP1, CD320, TARBP1, GNAS, ST6GALNAC2, SNX11, ADI1, HERPUD1, CNDP2, PRMT3, EIF5, NUP85, PWP1, TES

Gene list: CRCGN014_HEPG2_24H:K10
isopropyl-n-(3-chloro?phenyl)carbamate 39.6 um perturbation at 24 h in HEPG2 (Carcinogenome)
